Set: Sodium Salicylate_CFPAC-1
Species: Homo sapiens
Database: Harmonizome dataset Tahoe Therapeutics Tahoe 100M Perturbation Atlas
Description: Sodium Salicylate perturbation in CFPAC-1 cell line (Tahoe Therapeutics)
Set type: drug perturbation
Association: gene-drug perturbation associations by differential expression of gene following drug perturbation
Measurement: gene expression by RNA-seq

Increased expression (100):
- TGM2 (transglutaminase 2)
- GBE1 (1,4-alpha-glucan branching enzyme 1)
- ZSWIM6 (zinc finger SWIM-type containing 6)
- FNDC3B (fibronectin type III domain containing 3B)
- SPTBN1 (spectrin beta, non-erythrocytic 1)
- VEGFA (vascular endothelial growth factor A)
- APLP2 (amyloid beta precursor like protein 2)
- HIVEP2 (HIVEP zinc finger 2)
- GRB10 (growth factor receptor bound protein 10)
- NRIP1 (nuclear receptor interacting protein 1)
- INTS6 (integrator complex subunit 6)
- FTH1 (ferritin heavy chain 1)
- EPAS1 (endothelial PAS domain protein 1)
- TBC1D8 (TBC1 domain family member 8)
- FAM107B (family with sequence similarity 107 member B)
- CRIM1 (cysteine rich transmembrane BMP regulator 1)
- NEDD4L (NEDD4 like E3 ubiquitin protein ligase)
- FLNA (filamin A)
- PLOD2 (procollagen-lysine,2-oxoglutarate 5-dioxygenase 2)
- EXT1 (exostosin glycosyltransferase 1)
- DOCK5 (dedicator of cytokinesis 5)
- HDAC9 (histone deacetylase 9)
- C3 (complement C3)
- MAP4K4 (mitogen-activated protein kinase kinase kinase kinase 4)
- ABL2 (ABL proto-oncogene 2, non-receptor tyrosine kinase)
- SGMS2 (sphingomyelin synthase 2)
- ZMIZ1 (zinc finger MIZ-type containing 1)
- MYO1E (myosin IE)
- ATXN1 (ataxin 1)
- HUWE1 (HECT, UBA and WWE domain containing E3 ubiquitin protein ligase 1)
- TBC1D22A (TBC1 domain family member 22A)
- SMAD3 (SMAD family member 3)
- STC1 (stanniocalcin 1)
- ADAM28 (ADAM metallopeptidase domain 28)
- PPARD (peroxisome proliferator activated receptor delta)
- LOC102724023 (glutamine amidotransferase class 1 domain containing 3B)
- KIAA1217 (KIAA1217)
- HKDC1 (hexokinase domain containing 1)
- ARHGAP26 (Rho GTPase activating protein 26)
- NTN4 (netrin 4)
- RIMKLB (ribosomal modification protein rimK like family member B)
- ZFP36L1 (ZFP36 like 1 zinc finger CCCH-type)
- RAD51B (RAD51 paralog B)
- NABP1 (nucleic acid binding protein 1)
- FOSB (FosB proto-oncogene, AP-1 transcription factor subunit)
- ITGB4 (integrin subunit beta 4)
- NPAS2 (neuronal PAS domain protein 2)
- MCL1 (MCL1 apoptosis regulator, BCL2 family member)
- TTC3 (tetratricopeptide repeat domain 3)
- NDRG1 (N-myc downstream regulated 1)
- SHB (SH2 domain containing adaptor protein B)
- SEMA3C (semaphorin 3C)
- MX1 (MX dynamin like GTPase 1)
- NCOR2 (nuclear receptor corepressor 2)
- ANO6 (anoctamin 6)
- CMIP (c-Maf inducing protein)
- STC2 (stanniocalcin 2)
- CD44 (CD44 molecule (IN blood group))
- ZNF638 (zinc finger protein 638)
- KYNU (kynureninase)
- SEC31A (SEC31 homolog A, COPII component)
- NAV2 (neuron navigator 2)
- FRMD6 (FERM domain containing 6)
- ABTB2 (ankyrin repeat and BTB domain containing 2)
- PCSK5 (proprotein convertase subtilisin/kexin type 5)
- SOX9 (SRY-box transcription factor 9)
- HERC4 (HECT and RLD domain containing E3 ubiquitin protein ligase 4)
- ELF3 (E74 like ETS transcription factor 3)
- DHRS3 (dehydrogenase/reductase 3)
- ERN1 (endoplasmic reticulum to nucleus signaling 1)
- TINAGL1 (tubulointerstitial nephritis antigen like 1)
- GNPDA1 (glucosamine-6-phosphate deaminase 1)
- SERPINA1 (serpin family A member 1)
- AREG (amphiregulin)
- BABAM2 (BRISC and BRCA1 A complex member 2)
- MAML3 (mastermind like transcriptional coactivator 3)
- FOSL1 (FOS like 1, AP-1 transcription factor subunit)
- PRELID2 (PRELI domain containing 2)
- RFFL (ring finger and FYVE like domain containing E3 ubiquitin protein ligase)
- SLCO4A1 (solute carrier organic anion transporter family member 4A1)
- SLC2A13 (solute carrier family 2 member 13)
- CEMIP2 (cell migration inducing hyaluronidase 2)
- CATSPERB (catsper channel auxiliary subunit beta)
- PITPNC1 (phosphatidylinositol transfer protein cytoplasmic 1)
- CHST15 (carbohydrate sulfotransferase 15)
- MAML2 (mastermind like transcriptional coactivator 2)
- TMC5 (transmembrane channel like 5)
- PPP1R13B (protein phosphatase 1 regulatory subunit 13B)
- SLC12A2 (solute carrier family 12 member 2)
- PCBP2 (poly(rC) binding protein 2)
- TIMP2 (TIMP metallopeptidase inhibitor 2)
- AADAC (arylacetamide deacetylase)
- ACAP2 (ArfGAP with coiled-coil, ankyrin repeat and PH domains 2)
- UBASH3B (ubiquitin associated and SH3 domain containing B)
- FBXO11 (F-box protein 11)
- DUSP5 (dual specificity phosphatase 5)
- GALNT18 (polypeptide N-acetylgalactosaminyltransferase 18)
- HELZ (helicase with zinc finger)
- WWOX (WW domain containing oxidoreductase)
- CCDC88A (coiled-coil and HOOK domain protein 88A)

Decreased expression (100):
ERO1A, TMSB10, GAPDH, PTMA, MMP7, LAMB3, MT2A, EIF1, ANXA2, TMSB4X, RPL19, HIF1A, B2M, LAMC2, PGK1, S100A6, HLA-B, RPL23, CP, ENO1, AHNAK, ISG15, SEMA4B, NAMPT, ACTG1,
KRT19, RPLP1, ITGB1, HSPA5, RPS8, SLC38A1, NPEPPS, RPS21, KLF6, SEMA3A, TM4SF1, YWHAZ, APOL1, SCD, TPT1, FTL, RPL34, UBC, PLAUR, RPS6, VIM, IFI27, CD2AP, ATP1B1, RPL35A,
PARP14, HLA-A, PATJ, HNRNPU, HLA-E, ARPC2, COXFA4L3, IFI6, CALM2, H1-0, RPS27, RPS24, FAM162A, RPS25, PARD3, S100A10, STRN3, RPL11, RPS19, APP, NT5C2, RPS23, MT1X, NPM1, CTNND1,
OSMR, RPS3, RACK1, DSG2, SMURF1, SLC5A3, S100A11, RPL31, RPS29, ARL6IP1, HLA-C, TPM4, KLF5, CSTB, PKM, KRT8, MACC1, KANSL1, RPS14, HSP90AB1, RPLP0, YME1L1, RTN4, NEK7, SYNE2
